BRD-A25736793_everolimus_MCF7_24_h_0.12_um
Homo sapiens, Harmonizome dataset LINCS L1000 CMAP Signatures of Differentially Expressed Genes for Small Molecules

Set type: small molecule perturbation
Association: gene-small molecule associations by differential expression of gene following small molecule perturbation
Measurement: gene expression by L1000 assay

Increased expression (41):
- HECA (HECA ribonucleoprotein granule regulator)
- CEACAM5 (CEA cell adhesion molecule 5)
- XYLT1 (xylosyltransferase 1)
- CHAC1 (ChaC glutathione specific gamma-glutamylcyclotransferase 1)
- CCL4 (C-C motif chemokine ligand 4)
- SPATA20 (spermatogenesis associated 20)
- LPAR2 (lysophosphatidic acid receptor 2)
- SPINK2 (serine peptidase inhibitor Kazal type 2)
- SCUBE2 (signal peptide, CUB domain and EGF like domain containing 2)
- MARCKSL1 (MARCKS like 1)
- EPB41L3 (erythrocyte membrane protein band 4.1 like 3)
- GSPT2 (G1 to S phase transition 2)
- NID1 (nidogen 1)
- CD52 (CD52 molecule)
- TMEM158 (transmembrane protein 158)
- GSTM3 (glutathione S-transferase mu 3)
- BTG2 (BTG anti-proliferation factor 2)
- TRBC1 (T cell receptor beta constant 1)
- HTRA1 (HtrA serine peptidase 1)
- HOPX (HOP homeobox)
- DKK3 (dickkopf Wnt signaling pathway inhibitor 3)
- FN1 (fibronectin 1)
- POSTN (periostin)
- NOTCH2NLA (notch 2 N-terminal like A)
- PITPNC1 (phosphatidylinositol transfer protein cytoplasmic 1)
- SEL1L3 (SEL1L family member 3)
- CEACAM6 (CEA cell adhesion molecule 6)
- CCL5 (C-C motif chemokine ligand 5)
- RASGRP1 (RAS guanyl releasing protein 1)
- SERPINA3 (serpin family A member 3)
- IER5 (immediate early response 5)
- TFPI2 (tissue factor pathway inhibitor 2)
- CCND2 (cyclin D2)
- HNMT (histamine N-methyltransferase)
- DEPP1 (DEPP autophagy regulator 1)
- PDCD4 (programmed cell death 4)
- LAMP3 (lysosome associated membrane protein 3)
- GABRP (gamma-aminobutyric acid type A receptor subunit pi)
- CXCL13 (C-X-C motif chemokine ligand 13)
- FHOD3 (formin homology 2 domain containing 3)
- 1060P11.3

Decreased expression (26):
AKR1B10, AKR1C1, AKR1C2, AKR1C3, AQP1, EIF4G1, EIF5A, EPHA3, GABRE, HMGCS1, HSPD1, IQGAP1, KRT7, MAGEA12, MAGEA3, MAGEA6, MAPKAPK3, NR2F2, ODC1, RHOB, SHC1, TFPI, TPPP3, VAT1, VCAM1,
YWHAE
